Organism: Rattus norvegicus
Source: Enrichr library DrugMatrix
Set type: genes differentially expressed in rat or human cells and tissues after a compound
Resource: https://ntp.niehs.nih.gov/drugmatrix/

Up-regulated or higher (282):
Abcc1, Abhd8, Abtb2, Acsl1, Adamts1, Add3, Adora3, Ahdc1, Ak3, Akap4, Anp32a, Aoc3, Aqp7, Arhgef12, Armc10, Asxl1, Atf3, Atp2b1, Atp5f1a, Atp5f1c, Baat, Bach1, Banf1, Bckdhb, Bhlhe41,
Bmpr2, Brd2, Btg2, Cacna2d1, Camk2g, Capn15, Casq2, Cavin1, Ccdc86, Ccnd2, Ccng1, Ccnt2, Cd36, Cd47, Cdc42, Cdc50a, Cdh13, Cdk19, Ceacam9, Cep164, Chd7, Chst10, Cipc, Cisd2, Ckm,
Clcn1, Cldnd1, Clic2, Cnot7, Copz1, Cox17, Cpd, Cpne3, Creg1, Csde1, Ctsd, Cul3, Cul5, Cxxc5, Cyp51, Dapk1, Dcn, Ddc, Ddx24, Ddx6, Depp1, Desi2, Dhdds, Dusp2, Dusp7,
Eef1b2, Efr3a, Ehd4, Eif3a, Erg, Etf1, Etfb, Faap24, Fam111a, Fam162a, Fitm2, Folr1, Fos, Foxa3, Fth1, Fyttd1, Gabarap, Galnt2, Gatad2a, Gatad2b, Gbe1, Gda, Gga3, Ghdc, Gldc,
Glod5, Glul, Gnao1, Gpatch8, Gpr21, Gsta2, Hacd2, Hand1, Herpud1, Hip1, Hipk2, Hmga2, Hrg, Hrk, Hspa5, Hspb6, Hspb7, Il6st, Inhbe, Ints13, Irf2bpl, Isg20l1, Itgb1bp2, Itm2c, Ivd,
Ivns1abp, Jmjd1c, Katnbl1, Kcna2, Kcnk3, Klf4, Klf6, Klf7, Klf9, Kmt5a, Kmt5c, Lamp2, Lamtor2, Ldaf1, Ldb3, Lman1, Lmod2, Lrp6, Macrod1, Maf, Mag, Magt1, Map3k12, Med1, Mef2a,
Mgat3, Mmp2, Mpp1, Mrpl18, Mrpl43, Mrpl45, Msi2, Msl2, Mtdh, Mtmr9, Mxd4, Myadml2, Myl3, Mylk3, Myo9a, Myo9b, Ndufa10l1, Ndufb7, Nf1, Nfib, Nlgn2, Nptxr, Nsa2, Nt5e, Optn,
Oxr1, Paics, Palm2akap2, Papola, Park7, Pcmtd1, Pcmtd2, Pdia3, Pdlim5, Pdpk1, Pecr, Penk, Perp, Phlda1, Pkd2, Pld2, Pln, Plpp3, Plpp7, PMF31, Pnpla2, Popdc2, Ppargc1a, Ppp1r18, Ppp3ca,
Ppp4r3a, Prkaa2, Psma4, Psmd4, Pts, Pum1, Pxmp4, Qki, Rab8b, Rabl6, Rai14, Rasa1, Rbm25l1, Rgs5, Rita1, Rnf166, Rock2, Rpp14, Rps17, Rps8, Rpsa, Rrp7a, Rtn4, S100b, Sars1,
Scn4a, Scn7a, Secisbp2l, Serpini2, Sertad2, Sh3bgr, Slc25a30, Slc25a4, Slc4a4, Slc6a18, Slc7a9, Snw1, Socs2, Sorbs2, Spop, Sppl2a, Srgn, Srrm2, Stat3, Stt3b, Stx4, Suclg1, Dst, Synj2, Tacr1,
Tcf4, Thada, Tmod3, Tnf, Tnfsf12, Tnrc6a, Tob2, Tor1aip1, Trappc5, Trio, Trnt1, Tsc22d2, Tsc22d4, Tsn, Ttn, Txlnb, Txnip, Ube2b, Ube2g1, Uqcc2, Uqcrh, Usp2, Vamp2, Vamp4, Vps51,
Wbp1l, Wbp2, Wdr37, Ybx1, Zbtb7a, Zdhhc20, Zeb1

Down-regulated or lower (318):
Tmem82, Slc4a3, Ndufs7, Arhgap21, Hk1, Ugp2, Tspan12, Fam120a, Grn, Ccn2, Mrps33, Hspe1, Nudt4, Mmp15, Ltbp4, Marchf6, Dennd5a, Cox7a2l, Acta1, Babam2, Nek9, Hrc, Selenof, Gpx3, Eci3,
Tfam, Lhfpl6, Tfrc, Atp5f1d, Rpl39, Mpc1, Ldha, Crat, Pde4dip, Pmp22, Slc12a7, Clpx, Nrep, Acadm, Myh9, Nme2, Pklr, Gipc2, Col6a1, Mavs, Hcfc1r1, Mlycd, Sert1, Sparcl1, Rmnd5a,
Smim7, Prdx1, Coq3, Snx3, Trim35, Btbd1, Rtl8a, Tpm1, Usp5, Hacd1, Ap2m1, Bmal1, Tmem14c, Retsat, LOC685548, Tnni3k, Pole4, Cycs, Stard7, Mdh2, Atp5mc2, Ptgr2, Mybpc3, Tgm2, Rpl29,
Anapc5, Cox7b, Id3, Phpt1, Vdac3, Kgd4, Timm13, Flna, Hspa8, Copb2, Tpt1, Ndufa5, Ppa1, Ankrd10, Dsp, Micos10, Txndc15, Ehd2, Popdc1, Cd74, Atp5po, Gstp1, Tomm22, Ppp1r3c, Akt1,
Acox1, Bzw2, Ccdc80, Ibsp, Slain2, Eln, Arap1, Man1c1, Kdelr1, Tln1, Tpm4, Timm21, Rbm39, Slc25a3, Dnaja2, Cox5a, Rpl23, Pttg1ip, Hsbp1, Araf, Pgk1, Tspan3, Htra1, Kiaa1191, Dlat,
Loxl1, Inpp5a, Nid2, Cav1, Vdac2, Mrps9, Col5a3, Pcolce, Lamb2, Rps19, Ppfibp1, Phldb1, Lum, Atp5pb, Rps10, Sdhb, Tnni3, Tmem38a, Acads, Tmem65, Arid2, Lrpprc, Tubb4b, Tubb5, Rcan2,
Postn, Raly, Pdk1, Slc38a2, Prdx2, Mfap5, Tep1, Calm3, Ctbp1, Tmem126a, Gpat4, Col6a3, Kmt2b, Wdr13, Zfand6, Oxa1l, Rpl6, Alas2, Myh11, Pgam1, Fabp4, Dstn, Egln1, Copa, Akt2,
Hadh, Mlip, Ppp1cb, Csrp1, Lamtor1, Mrps23, Cryab, Akr1a1, G3bp2, C1qbp, Tppp3, Pitpnb, Pmpca, Rps6, Inha, Bola3, Eif4a1, Gask1b, Kat2b, Tmem256, Cpt2, Clns1a, Immt, Col4a5, Ldhal1,
Atp5mc3, Tuba1b, Asic3, Rbis, Kdelr2, Shmt2, Adam15, Sparc, Actn2, Rps3a, Psmb7, Bckdk, Plat, Bri3, Igfbp5, Tmcc2, Pgap6, Phb2, Cpt1b, Nap1l4, Cidea, Anxa1, Rab11a, Miga2, Psme1,
Nnt, Nisch, Shank3, Ppp2r1b, Strn4, Dram2, Septin2, Calm2, Sptbn1, Dusp3, Pkdcc, Acadl, Pcsk6, Clu, Fermt2, Smpd1, Msrb1, Ccni, Alas1, Ndufb5, Akr1b1, Cs, Vps29, Hipk1, Rps11,
Atp1b1, Egln3, Scp2, Plec, Cops4, Sec31a, Nek7, Chchd3, Smad5, Mcrip2, Mrpl17, Sypl1, Hprt1, Anxa5, Rack1, Fhl2, Ybx3, Ppif, Coq10a, Ndufb8, Fhl1, Acta2, Ndufb10, Maf1, Luc7l2,
Mrps16, Ywhah, Ankrd13c, Acadvl, Ldhb, Cops9, Sub1, Acaa2, Fblim1, Rpl10, Hhatl, Vegfb, Cavin2, Agrn, Ucp2, Sdcbp, Vim, Cox6a2, Dhrs11, Adamtsl4, Mif, RGD1561181, Spink8, Mims1, Mrfap1,
Selenop, Cisd1, Hmgn3, Cltc, Coa5, Tln2, Gnb1, Cog2, Rps15, Mfn2, Mdh1, Ezr, Col4a1, Ndufb11, Doc2g, Guk1, Nedd4, Uqcrc2

Set: Tolazamide-1500 mg/kg in CMC-Rat-Heart-1d
